# GSE110178 2 V 0 TRANYLCYPROMINE MOUSE

Organism: Mus musculus
Source: Enrichr library RummaGEO DrugPerturbations 2025
Set type: genes differentially expressed after treatment with a drug or compound
Resource: https://rummageo.com/

Up-regulated or higher (905):
Hmox1, Ate1, Lgals1, Anxa1, Stab1, Prss37, Tmcc1, Rgs19, Adk, Bin1, Igsf6, S100a9, Gon7, Smap2, Ccm2l, Fkbp1b, Slc11a1, Tmem268, Trafd1, Bmx, Vwf, Nek6, Lrg1, Tlr7, Lmna,
Gdpd5, Trio, Nek7, Gas7, Diablo, Rin2, Rassf4, Nhsl1, Mrps31, Hp, Ly75, Dock4, Maoa, Tagap, Mef2d, Rsu1, Tbc1d2b, Smim14, Amot, Naga, Tab2, Casp7, Sh3glb1, Csn2, Chst1, Rnf217,
Barx2, Acox3, Bpnt1, Inpp4a, Gorasp1, Atrnl1, Ift80, Scarf1, Ptch2, Atp6v0c, Scpep1, Trp53inp2, Degs1, Tacc1, Plxnc1, a, Il13ra1, Trim3, Rnf149, Sdf2l1, Slc19a2, Plau, Clcn7, Gramd2b, Il7r,
Rab3il1, Plekha1, Entrep3, Extl2, ZNF782, Fam234a, Grn, Gpr180, Map3k20, Ticam2, Myadm, Il2rg, Tpd52, Igf2bp2, Aldh1b1, Map3k3, Tspan31, Map3k5, Cln8, Vps11, Myo1b, Gclm, Abcd3, Vim, Adam8,
Milr1, Hsdl2, Ints6l, Clta, Megf9, Dnajb5, Csf1r, Atp8b4, Plekhh3, Tmem50b, Pgs1, Tbc1d2, Cd74, Lipa, Brms1l, Abcd2, Exoc3l2, Chpf2, Nr2c1, Tmem150b, Tnfsf14, Gapt, Slc25a12, Irf8, Nt5e,
Zeb2, Smim30, Eif4e3, Btn1a1, Atp7b, Hp1bp3, Il10ra, Stard9, Itgb2, Cd22, Il17ra, Rai14, Lpar6, ZNF221, Ctsb, Etv6, Parp3, Zdhhc7, Znfx1, Septin10, Emp1, Ssbp2, L3mbtl3, Fhip1a, Fut7,
Ptms, Cndp2, P4ha1, Cd68, C1galt1c1, Pgap2, Prnp, Bmp2k, Plec, Mfsd6, Bzw2, Cnot12, Hvcn1, Arpc5l, Txndc5, Praf2, Klhl2, Arl5c, Necap1, Pparg, Esyt1, Tasl, Hip1, Stard3nl, Usp44,
Dusp7, Lrrc8b, Sema4c, Ndufaf7, Pgam1, Igfbp4, Rara, Arhgap26, Crybg3, Rnase4, Evi2a, Cd34, Arl8b, Asf1b, Sting1, Inppl1, Emilin2, Dnajc3, Tsc22d1, Pdia4, Zdhhc9, Atosb, Csf1, Apobr, Cd9,
Olfm1, Tlnrd1, Trim26, Pim2, Adipor1, Prom1, Zscan26, Fpr2, Lamc1, Lgmn, Ier3, Lrp1, Sgpl1, Sar1b, Rassf8, Sp100, Cradd, Gfi1, Litaf, Akr1a1, Ripk1, Evi5, Pcdha6, Bst1, Nrp2,
Ano10, Sntb1, Ccdc125, Cd2ap, Dgat2, Kmt5a, Slc7a5, Ppip5k1, F2rl2, Rab23, Ulbp1, Spink2, Sec24d, Slpi, Jak3, Fgd6, Ccl28, Hpse, Zdhhc3, Lyset, Skic3, Rab19, Mitf, Camk2d, Edem3,
Lrrc59, Cmtm3, Pgcka1, Sgk3, Tmem156, Dse, Ppp1r9b, Rps6ka4, Pou2f2, Pip4p2, Maml1, Tmem260, Myo15b, Cd274, Cobll1, Sh2b2, Cxcr3, Gpr84, Lrrfip1, Atp6v1b2, Il6st, Hdc, Fnip2, H3-3B, Mogat2,
Tnfaip1, Tulp4, Atrn, Plac8, Tmem109, Abcc3, Map6, Pigt, Cask, Arhgef7, Clec7a, Xdh, Adgre1, Reep5, Frzb, Arrb2, Vps8, Alox5ap, Adss1, Abhd5, S100a4, Haao, Kif1a, Hspbp1, Mpo,
Dop1a, Vezt, Fam167b, Hsd17b11, Pip4p1, Ly9, Rcsd1, Ptprj, Rab5b, Stard5, Plekhb2, Mfsd2a, Mgst1, Fcer1g, Slc35c1, Dap, Nqo2, Dab2, Farp1, Trem2, Leprot, Tespa1, Nrg1, Slc15a3, Slc4a8,
Gja1, Fkbp1a, Rbfox2, Rwdd2a, Atf6, Alas1, Abhd12, Cast, Usp25, Ddi2, Irak3, Cisd1, Vat1l, Ncoa7, Shtn1, Sh2d5, Fam234b, Ush1g, Il15, Tpst1, Casp8, Rpgrip1, Dock10, Ripk2, Epas1,
Hopx, Acvrl1, Zfp467, Tifab, Myo1d, Cyb561a3, Sim2, Pik3r5, Ccr2, Pdia6, Kdm7a, Camk1d, Btla, Gnpda1, Wdr76, Prr13, Pkib, Tmco1, Ccr10, Atp6v1c1, Gpr35, Irf2, Atp6v1a, Acta2, Scmh1,
Specc1, Ppp1r21, Tcf19, Cntnap1, Prkd3, Tob2, Pld3, Cd300lg, Icam1, Abcd1, Msr1, Unc93b1, Glipr1, Ap2a2, Ahnak, S100a6, S100a11, Slc37a2, Nicn1, Clec12a, Ckap4, Psap, Pla2g15, Yipf5, Naa20,
Hdac9, Ppp2r3a, Snx30, Fam114a1, Cpq, Dipk1a, Ccng1, Cdkn1a, Mdh1, Whrn, Etv5, FCGR1A, Slc50a1, Dennd4a, Pelo, Nfam1, Cib2, Dnajc10, Rassf3, Plcb1, Cldnd1, Cd300lb, Tnfrsf1b, Cyp39a1, Kif1c,
Tlr1, Hao1, Susd5, Rnf24, Ipcef1, Coro7, Ttc21a, Snx2, Sigmar1, Ptk2, Akna, Ppm1h, Rps6ka2, Ripor2, Clec5a, Serpini1, Tmem38b, Stac2, Oaf, Hdac6, Ggh, Trim68, Rab27a, Iqgap2, Cav2,
Cpne2, Niban1, Sptlc2, Aldh3b1, Cd82, Filip1l, Rubcnl, Mboat1, Vdr, Tmem243, St14, Mapk13, Mmp27, Sesn3, Egfl7, Dlg4, Erlin1, Sltm, Slc52a3, Slc31a1, Zdhhc6, Cd180, Slc31a2, Id2, Macir,
Tlr2, Ppard, Mr1, Pced1a, Fam110c, Aopep, Ext1, Stn1, Kif26b, Deptor, Pik3cg, Derl3, Tpm4, Procr, Nucb1, Bcat1, Mavs, Cttnbp2nl, Rims2, Arhgap17, Manf, Atraid, Mknk1, Matn3, Mroh1,
Tgfb1, Tlr8, Pdia3, Pak3, Parp14, Rexo2, Vmp1, Itgb5, Mlkl, Pycr1, Ifnar1, Gnl3l, Capn2, Dram1, Nt5dc2, Il12a, Tnfrsf1a, Rgmb, Hexa, Tgfbi, Tfb1m, Arl4c, Pomk, Ptafr, Bcl3,
Camsap2, Colec12, Fkbp14, Add3, P2ry14, Ndrg1, Zbtb7b, F13a1, Ethe1, Lxn, Pcdhgc3, Ero1b, Tmem43, Ambp, Elapor2, Mkrn1, Spp1, Oas3, Rasa4, Cxcr4, Pdlim5, Gng2, Dglucy, Flna, Slco4a1,
Tmem154, Ibtk, Myd88, S100a10, Csf3r, Gsap, Pde8b, Asah2, Tmem237, Ccr1, Ctsl, Hyou1, Il18rap, Nagk, Wdr35, Ccl2, Fzr1, Lcn2, Tarm1, Rgs8, Cd33, Map4, Hsd3b7, Fhip1b, Itgam,
Cavin1, Anxa6, Ank, Nemp1, Mfge8, Acsf2, Csrp1, Ptgr1, Galm, Fbxl2, Hspa5, Erg, Lbp, Rmdn2, Crlf3, Tns1, Slc18a1, Csf2rb, Nsmaf, Entpd1, Axl, Lgalsl, Scarb2, Ctsz, S1pr4,
Ctsc, Mbd2, Acad8, Ctss, Sccpdh, Lrrk2, Fcgrt, Ttll9, Cmtm6, Irf9, Syt11, Ezr, KIAA0040, Unc5b, Tmsb10, Nlrx1, Epsti1, Trpv2, Creb3, G6pdx, Ifngr2, Sell, Gpr150, Nsf, Tnfsf13b,
S100a8, Slc39a8, Bcl2l11, Plekhm1, Cyp27a1, Mamdc2, Ebi3, Tnfsf9, Mgam, Plp2, Tfec, B3gnt3, Itm2c, Capg, Mospd3, Nfil3, Gfi1b, Ube2l6, Pdpn, Slc37a3, B4galnt4, Cd38, Klf4, Qpct, Stx3,
Ehbp1, Slc35e1, Scarb1, Inhba, Hfe, Pou6f1, Golm1, Il36g, Fuca1, Tmem63a, Ugdh, Olr1, Dhdds, Nr3c1, Asap1, Cebpd, Pik3ap1, Mtch2, Lima1, Srr, Dpep2, Bst2, Mpzl1, Glipr2, C2cd2l,
Calr, Plaur, Cxcr2, Vcan, Por, Niban2, Tyrobp, Hal, Ppfibp1, Mtus1, Parp8, Tfe3, Map4k4, Cpne3, Fbxl5, Lcp1, Snx7, Mef2a, Armcx2, Fbxw4, Gng10, Hmgb2, Kdelr3, Tspoap1, Zyx,
Ppt1, Itga5, Slc40a1, Maged1, Cap1, Slc44a1, Ankrd55, Tmed3, Upp1, Atp6v0a1, Clock, Tubgcp4, Plek, Nfkbia, Tlr9, Lipg, Tmem185a, Arg2, Cyfip1, Msra, Aph1b, Il4ra, Fanci, Tmem71, Cnn3,
B4galt5, Gtf3c5, Ckb, Hyls1, Lratd2, Ubl3, Ccdc88a, Ndel1, Lpxn, Thrb, Txndc16, Hsp90b1, Nhsl3, Arnt2, Depdc7, Gpnmb, Zmat3, Cdkn2c, C5ar1, Sh2b3, Cdr2, Abcc8, Rab7b, Themis2, Fzd5,
Fmnl1, Prdx4, Ly6e, Slc35b1, Atp6ap1, Ephb2, Il33, Ccnd3, Kcnab2, Cd14, Atp13a2, Pbxip1, Ube2h, Fkbp15, Cd80, Stom, Npl, Il20ra, Rcbtb2, Tcf7l2, Zfp385a, Socs2, Elane, Msn, Abcb1b,
Slc2a6, Socs3, Slc44a2, Ctso, Cybb, Sash3, Mid1ip1, Slc38a7, Chn2, Mef2c, Ddhd1, Bltp3b, Pfn2, Tnfaip8l2, Itga1, Foxj2, Shisa5, Tbc1d4, Serpinf1, Ttc12, Dmkn, Creg1, St3gal2, Adora2b, Card6,
Selplg, Cldn15, Lmbr1l, Prrg4, Dnajb11, Atp6v1g1, Nucb2, Tnks2, Slc66a3, Crem, Lgals3, Il6ra, Prdm2, Raph1, Galnt6, Adam17, Rcbtb1, Aqp9, Anxa5, Rnf227, Birc2, Phka2, Kctd12, Ankle2, Cst7,
Pnp, Diaph2, Pea15a, Atp10a, Endod1, Tsen34, Cybc1, Ctsh, Rhbdf2, Itprid2, Cd93, Tmed8, Polk, Frrs1, Sike1, Hmgn1, Cfp, Gata2, Siglec1, Pld4, Igsf8, Dusp22, Tigar, Clec4d, Lhx2,
Evl, Rbm47, Agps, Kmo, Thsd1, Cd81, Plxnb2, Ctdp1, Nfxl1, Dstn, Rrm2, Rhod, Surf4, Ltb4r1, Lsp1, Tifa, Glrx, Afap1l1, Tln2, Slc8a1, Arid5a, Edem1, Inf2, Pde6d, Iqsec2,
Flot2, Adam9, Krt23, Cd44, Apba1, Socs1, Trappc2, Itpripl1, Slc35b4, Dpagt1, Cdc42bpb, Ctnna2, Patl1, Atp1a1, Fyb1, Prune2, Sort1, Fndc3a, Spata6, Tmem171, Prdx1, Slc39a6, Slc25a15, Cd52, Hacd4,
Rnf10, Arhgap24, Soat1, Abcc5

Down-regulated or lower (623):
Aacs, Abca1, Abcb6, Abcg1, Acaca, Acadm, Acap1, Acly, Aco1, Acot7, Acp5, Acss1, Acss2, Acyp2, Adamtsl4, Adcy9, Adgra3, Adgre5, Adgrg1, Adora2a, Adprhl1, Aebp1, Aff3, Agap3, Ak2,
Ak4, Akr7a5, Aldh1a3, Aldh2, Aldh4a1, Aldoa, Angpt1, Ankrd10, Ankrd27, Anks1, Anp32b, Ap2b1, Aplp2, Apmap, Appl2, Arhgap10, Arhgef11, Arhgef18, Arih2, Arl11, Arrb1, Arrdc4, Ascc2, Asns, Asph,
Atg2a, Atg9b, Atmin, Atp1a3, Atp1b1, Atp2a3, Atp2b4, Atp6v0d1, Atxn2, B4galt4, Bace1, Bcl2l1, Bhlhe40, Bltp3a, Bmal1, Bpifc, Brd3, Bri3bp, Btf3, Ca2, Cad, Camkk1, Capn5, Card19, Cass4,
Cbx2, Cbx4, Ccdc85a, Ccdc85c, Ccdc86, Ccnb2, Ccnd2, Ccno, Cct2, Cct4, Ccz1, Cd300a, Cd300lf, Cd37, Cdc37, Cdc42bpg, Cdh23, Cdk17, Cdk2ap1, Cdk9, Cdkn1c, Cdr2l, Cdyl2, Cebpa, Celsr1,
Cenpn, Chst11, Chst15, Ciapin1, Clip2, Cluh, Cmip, Cmpk2, Cnksr3, Col4a1, Col4a2, Cops3, Coro2a, Cox7a2l, Cpsf3, Crim1, Crtc1, Csgalnact1, Csk, Cstf1, Ctbp1, Ctdsp2, Ctnnal1, Cuedc1, Cul4a,
Cux1, Cxxc5, Cyfip2, Cyp11a1, Dab2ip, Dag1, Dapk2, Dbp, Dcaf4, Ddb1, Ddx17, Ddx18, Dgat1, Dgkd, Dhcr24, Dhrs3, Dio2, Diras2, Dmwd, Dnajc6, Dnmt3a, Dot1l, Dusp5, E2f4, Ebf1,
Ecd, Ecsit, Ednra, Eef1a1, Eef1b2, Eef1g, Eef2, Eef2k, Egln1, Ehd1, Ehd4, Eif3f, Eif3l, Eif4b, Eif4ebp2, Emc6, Emid1, Epop, Eprs1, Ercc2, Ergic1, Ergic3, Ern1, Exosc2, Ext2,
Fam20c, Fam216a, Fam32a, Fance, Farsa, Fbl, Fbxo31, Fbxo7, Fchsd1, Fkbp5, Flt3, Fmnl2, Foxo4, Frmd8, Fubp3, Fut4, Gab2, Galnt18, Galnt2, Gars1, Gas2, Gcn1, Gcnt4, Gemin5, Gimap1,
Glul, Gmeb2, Gmip, Gna12, Gnas, Gne, Gon4l, Gpr12, Gpx3, Gpx4, Grk6, Grtp1, Grwd1, Gse1, Gstcd, Gtf2i, H13, Hdgf, Hectd1, Hic1, Hinfp, Hk1, Hmgb3, Hnrnpl, Hnrnpul1,
Hs6st1, Hspa9, Hspe1, Ice1, Idh3b, Ifngr1, Igf1, Imp3, Igf2r, Ikbke, Il12rb1, Impdh2, Ing2, Insig1, Ints11, Ints4, Irak2, Irs1, Isyna1, Itih5, Ivl, Jade2, Jdp2, Kansl3, Katna1,
Kcnab2, Kcnc3, Kcnq3, Kdm1a, Kdm2b, Kdm4a, Kdm4b, Kdm5b, KIAA0930, Kif21b, Kit, Klc3, Klhl26, Krt80, Kti12, Lbr, Ldha, Letmd1, Lhfpl1, Lig1, Lig3, Limd2, Llgl1, Lonp1, Lpar1,
Lrrn2, Lsm14b, Lss, Lta4h, Ltbp3, Macrod1, Maf1, Maml3, Map4k2, Map9, Mapkapk3, Mark4, Mast3, Matk, Maz, Mcfd2, Mcm3, Mcm3ap, Mcm6, Mcm7, Mecp2, Med9, Megf8, Mex3a, Mfng,
Mgat5, Mgll, Mical3, Mindy1, Mknk2, Mllt1, Mob3a, Mob3b, Morn4, Mov10, Mpst, Mras, Mre11a, Mroh2a, Mrpl14, Msh2, Msi2, Mta1, Mta2, Mtcl2, Mthfd1l, Mthfd2, Mtnr1b, Mvb12b, Mybbp1a,
Mybl2, Myh7b, Myl10, Mylk, Myo1e, Myo7a, Naca, Nacc1, Nbeal2, Ncbp3, Ncf1, Nde1, Ndst1, Nedd4, Nefh, Nfs1, Nifk, Ninj1, Nisch, Nlrc5, Noc2l, Noc4l, Noct, Nol4l, Nopchap1,
Npepl1, Nrarp, Nrgn, Nrp1, Nsun2, Nt5c2, Nudt19, Nup107, Nup133, Ocm, Odc1, Osgin1, Oxa1l, Oxnad1, P2rx1, P2rx4, P2ry2, Pabpc1, Pabpc4, Pafah1b3, Paip2, Palm, Parn, Parvb, Parvg,
Patz1, Pbx2, pc, Pcbp1, Pcdh7, Pck2, Pcsk9, Pde2a, Pde4b, Pde7a, Pde9a, Pear1, Pecam1, Pex26, Pfkl, Pgd, Pgm1, Pgpep1, Phldb3, Phospho1, Phyh, Pik3r2, Pip4k2b, Pip5k1b, Pitpnc1,
Pitrm1, Pla2g4a, Plcg2, Plekhg1, Plod1, Plppr3, Pold1, Poldip2, Polr1b, Ppan, Ppp1r12b, Ppp1r14c, Ppp1r7, Pram1, Prelid2, Prex1, Prkaca, Prkca, Prkcb, Prkcd, Prmt1, Prmt5, Prrc1, Psat1, Psmc1,
Psph, Ptbp1, Ptgr3, Ptov1, Ptpn1, Ptpn11, Ptprcap, Ptprf, Pus7, Pxylp1, Pygl, Qars1, Qsox1, R3hcc1, Rab37, Rabgap1, Rac2, Ralbp1, Rangrf, Rap1gap2, Rarb, Rasgrp2, Rasl11a, Rassf5, Rbm15b,
Rbm17, Rcc1, Rcc1l, Rcc2, Rgcc, Rgl1, Rgs9, Rhno1, Rhobtb1, Rhof, Rhoj, Rhou, Rin3, Rmnd5b, Rnase12, Rnd1, Rnf144a, Rnf145, Rnf187, Rnps1, Rpl14, Rpl3, Rpl4, Rpl6, Rprd1b,
Rps4x, Rps8, Rsad2, Rsl24d1, Rtcb, Rundc3b, Ruvbl1, Sapcd2, Saxo6, Scaf8, Scrib, Sec14l1, Sema4a, Sephs2, Septin1, Septin11, Septin6, Septin8, Serbp1, Sergef, Sf3b4, Sgk1, Sgsh, Sh3pxd2b, Shmt2,
Sigirr, Sik1, Sipa1l1, Six5, Slc18a1, Slc1a4, Slc20a1, Slc20a2, Slc22a23, Slc22a3, Slc25a1, Slc25a33, Slc26a6, Slc29a1, Slc2a3, Slc38a10, Slc45a4, Slc6a6, Smad3, Smarcd1, Smg6, Sorcs2, Spmip4, Spns2, Spry1,
Spry4, Srsf5, Ssbp3, St3gal1, Stard10, Stard7, Stat5a, Stau2, Steap3, Stmn1, Ston2, Stxbp2, Stxbp5, Suds3, Surf6, Swap70, Syce2, Taf8, Tap1, Tap2, Tatdn2, Tax1bp1, Tbc1d10c, Tbxas1, Tcf25,
Tcf3, Tcp1, Tcp11l2, Tfap2c, Tgfbr3, Tgm2, Thbs1, Thop1, Tinagl1, Tle5, Tle6, Tm7sf2, Tmc6, Tmem131l, Tmem215, Tmem273, Tmem59l, Tmem63b, Tmem86a, Tnk2, Tnpo2, Tom1l2, Tpcn1, Treml2, Trim28,
Trim35, Trim8, Tsc2, Tst, Ttc3, Ttc39c, Ttc7, Tuba8, Tubb6, Tulp3, Txnrd1, Uba2, Ubald2, Ubqln4, Ubtf, Uck2, Uhrf1, Unc119b, Uqcrc1, Uqcrc2, Usp39, Usp5, Vars1, Vash2, Vav2,
Vcam1, Vdac1, Vegfa, Vit, Vps51, Wars1, Wbp1, Wdr5, Wdr6, Wipi2, Wiz, Xpo5, Xpot, Ybx1, Ythdf2, Zbtb12, Zc3h7b, Zfand3, Zfp507, Zfp593, Zfp704, Zfpm1, ZNF362

Study: GSE110178
